ZNF646
Homo sapiens, Harmonizome dataset LINCS L1000 CMAP CRISPR Knockout Consensus Signatures

zinc finger protein 646.  (NCBI Entrez Gene Database, 9726)

Link: https://ncbi.nlm.nih.gov/gene/9726
Set type: gene perturbation
Association: gene-gene associations by differential expression of gene A following perturbation of gene B
Measurement: gene expression by L1000 assay

Increased expression (249):
AKR7A2, TMEM158, ZBTB18, PRDX2, CXCL9, PTK2, NUSAP1, CXCL13, OLFM4, GZMA, GNA11, ZDHHC6, PPP3CB, CDC20, LTF, SMTN, CHN2, JCHAIN, REG3A, NMU, PRKCB, PSRC1, TRMT5, CPVL, POLG2,
MCM6, RAD23B, AKR7A3, CCL19, REG1A, PLN, ADAMDEC1, GZMK, DES, LBR, PCP4, SLC37A4, SLC3A1, LGALS2, MMP9, CCNA2, CST7, CD2, NPY, MAD2L1, FGL2, CTSH, FASN, VCAM1, HMGB2,
ALDH1A2, P2RY14, CEP15, RNASE6, GZMB, RACGAP1, PRKACB, ALAS2, UBE2S, RNF167, ENO2, FLNA, PLA2G7, ATP8A1, FAM3C, DBF4, SLC4A1, RAPSN, NKG7, DKFZP586I1420, CROCCP2, ENPP2, IRF8, EPHX2, KIF20A,
RRM2, SLC6A8, PDLIM3, PRC1, PLA2G2A, NBL1, LPCAT1, PAGE4, PRUNE2, NELL2, CDC42EP3, KANK2, HBD, LSM5, BTBD2, SRC, TMEM106B, PRUNE1, TMEM38B, DEFA5, KCND3, CLEC10A, ODC1, P4HB, CHKB,
AHSP, CITED2, AGR2, LTBP2, DEGS1, DLGAP5, AMD1, SLC2A4RG, CSRP3, RXRA, DVL1, REG1B, EPHB2, PBX1, DEFA6, MIOS, ARID1A, H2AX, RANBP1, LSM2, BIRC5, TFF1, IDO1, PSIP1, NDUFA5,
ABHD17A, KLHL23, GNG10, H1-0, SLC5A6, CCNB1IP1, ACP3, SLC25A1, NQO2, SEC23A, MRPL12, TBC1D16, EPHA4, KHK, HMGN4, RPS5, MYCL, PPA2, MICU2, GRAMD4, HDHD5, PKM, G6PD, IMPA2, HMGN2,
TOP2A, DEK, ZDHHC4, HIRA, TPSAB1, GARS1, TRIM28, ANP32E, CPA3, IL2RB, CHST2, ATP10D, BCAS3, GPR18, SNX10, PCGF2, MGAM, CENPU, IDH2, RERE, MCUB, RASGRP1, CST3, TATDN2, BANK1,
ACTN1, POLR1D, HNMT, MXRA7, DCXR, EREG, THAP7, USP48, NEO1, TGFB1, GINS1, ASNS, ECHDC2, CLEC4A, GABBR1, APMAP, GRWD1, ZNF146, CXCL11, RPS6KC1, CLGN, FBXW2, RPA1, COL4A5, AKR1B1,
TMEM106C, SUN2, ALDH2, PLOD2, ACO1, SETMAR, GOLM1, AKAP7, UBP1, KLHDC3, TBL1X, CDK8, PKIG, CERK, APPL1, CDKN3, PSMD3, DSE, DHRS11, FOXM1, ATP13A3, RNF144A, TOM1L1, AGPAT5, NOL11,
PDLIM7, GFOD3P, ANGEL2, TRIB2, CXCL12, DNASE1L3, NUCB1, ACTL6A, KIF1B, GALNT11, TIMM9, CCNB2, NEK2, GATM, TMX1, RNF130, CCDC47, FCER2, NELFB, SGMS1, PACSIN2, TM7SF2, RHOB, EIF3B

Decreased expression (248):
SLPI, TM4SF1, RGCC, IFI27, HSPA1A, SPRR3, AQP3, SCGB2A1, KRT5, ATF3, CYP4B1, EMP1, CXCL8, ANXA1, CDKN1A, TRIM29, CXADR, RAB11FIP1, PELI1, CLIC5, PERP, THBS2, MX1, MSLN, IFIT3,
CCN2, OXTR, GAPDH, KRT15, KLK10, KRT17, AKR1C2, KRT23, GPRC5A, IFIT1, FABP4, KRT13, FN1, MBD2, TRIM22, PMAIP1, HSPA6, KRT14, GNAS, ISG20, FOLR1, KLF6, HMOX1, DKK1, PSCA,
F3, SERPINA5, DSP, SERPINB5, ADM, LCP1, AKR1C1, RBMS1, DHRS2, DDX21, CD55, BHLHE41, CASP2, PITX3, MT1X, ELF3, MVP, NEDD9, MRPL18, SAT1, SGK1, IFI6, KLF5, LIMS1, GLOD4,
ECM1, OPHN1, PLLP, ABLIM1, MAGEA3, ISG15, MAL, C3, HSPH1, GABRP, SRPX2, LRP4, CRIP1, TSPAN8, CD59, NFKBIA, MT2A, SWAP70, IER5, GPX2, TMBIM1, F2RL1, ATP6V1H, DSG3, SPRR2B,
BCAT1, POLR2D, SEC14L1, MGLL, EIF5A, MAGEA1, MT1HL1, RGS4, KRT6A, SCGB1A1, MECOM, SP100, SAMD9, COQ10B, SYBU, IL1R2, LAMA2, EDN3, SPRR1A, EGR1, SPRR1B, ZMAT3, MT1H, SNX11, MYO6,
TWIST1, RRAD, MCL1, KRT7, CFI, IL1R1, LAMB3, COL10A1, FHL2, CEACAM5, UBE2L6, FDX1, TRIM16, EIF2S3, BTG3, MX2, NOLC1, DEFB1, TNFSF10, ALDH3B1, IFI44, MT1G, IFI16, OAS1, IGF1R,
CEACAM7, S100A10, S100A7, TACSTD2, GADD45A, TAC1, PABPC3, S100A11, MFAP5, INHBA, OSTF1, PXDN, PAPSS2, TXN, VPS4B, ATP6V0E1, KRT6B, TMEM45A, SCGB2A2, HEY1, MYO1B, SPINK1, SLC12A2, PIEZO2, SCD5,
TCTN2, FGG, SYNGR3, LGALS3BP, EFNA1, DOK5, LYPD1, ELF1, SLC2A3, SLC7A11, EYA2, FABP5, MUC16, EGFL6, FNDC3B, PHLDA1, NRIP3, RUNX1, ADAM17, MME, ABHD4, OAS2, LRRFIP1, LAMC2, ADIRF,
RPS27L, BMP7, ALDH1A1, NEBL, L1CAM, DLK1, KLK5, S100A2, HSD17B2, EDN1, SGCE, HEATR1, OPRPN, DNAJB1, ANO1, IL1B, DUSP11, HSP90AA1, EIF5, ADAM10, EIF6, UBE2B, IL1RN, DOCK9, TFG,
MAP1LC3B, MMP10, PLPP2, PI3, EMP2, FOXG1, AREG, UCHL1, CLTB, NUDT9, AGPS, CRK, PRRG1, ZNF365, UGT2B28, CASP10, TNNC1, TMPRSS4, ANXA2P2, CDH2, CAST, PLAUR, LAMA3
